Organism: Homo sapiens
Source: Enrichr library RNAseq Automatic GEO Signatures Human
Set type: genes differentially expressed between conditions of a GEO RNA-seq study

Up-regulated or higher (250):
ABI2, ACTA2, ACTC1, ADAM12, AJUBA, AKAP12, ALPK2, AMOTL2, ANKRD1, AOPEP, ARHGAP29, ARHGEF12, ARL4C, ARX, ATP6V1C2, ATXN10, AUTS2, BASP1, BICD1, BIRC5, BUB3, CALD1, CALU, CAMK2D, CAPN2,
CAV1, CAV2, CAVIN1, CCDC14, CCN1, CD24, CD36, CD59, CDC42EP3, CDON, CENATAC, CENPF, CLU, CMKLR1, CNN3, COL11A1, CPA4, CXCL14, CXXC5, DBN1, DDX24, DKK3, DLG1, DNASE2, DPYSL3,
DST, DSTN, DUT, DYNC1H1, DZIP1, EFHC1, EFNB2, EIF2AK2, EIF5AL1, ELOVL6, ENAH, ENC1, EPSTI1, EZR, FABP7, FAT1, FBXO32, FGFR1, FOXG1, FSTL1, FTO, FUCA1, FZD3, GFAP, GJA1,
GOLGA8B, GPC4, GPM6B, GPRC5B, GSPT1, HLA-DPA1, HLA-DQA1, HLA-DRA, HLA-DRB3, HNRNPDL, HOPX, IDH2, IFI44L, IFIT1, IFIT2, IFIT3, IGF1, IGFBP5, IPO9, ISG15, ITGB8, JADE1, JAM3, KCNN3, KHDRBS3,
KIAA1217, KIF1C, KLLN, KRR1, LAMA5, LAPTM4B, LDLRAD2, LHX2, LIMCH1, LIMD1, LPP, LRATD2, LRRC17, LRRCC1, LRRN3, MACF1, MALT1, MAN1C1, MAP1B, MCM4, MCUB, MEIS2, MFAP5, MID1, MIMS2,
MKI67, MMACHC, MSI2, MX1, MX2, MYLK, NCAPG, NECAB1, NES, NEXN, NFIB, NFIX, NIBAN1, NME1, NOG, NPAS3, NPM1, NR2F1, NRCAM, NRG1, NTRK3, NUAK1, NUCLEOLIN, OAS3, ODC1,
OPTN, OSBPL10, PALLD, PAWR, PAX6, PBX1, PCDH19, PCDH9, PCSK7, PDE1C, PDIA6, PDLIM4, PEBP1, PFN2, PLA2G2D, PLAAT3, PLCD3, PLEKHG1, PLK2, PODXL, POLR3D, POU3F2, PPP1CB, PRDM16, PRDX6,
PROM1, PRSS23, PSME1, PTN, PTPN14, PXDN, RAB30, RASSF4, RBIS, RNF19A, RP1-152L7.5, RP11-619A10.1, RPL27A, RPLP1, RPS14, RPS19, RPS3, RSAD2, SACK1A, SACS, SAMD9L, SCD, SCD5, SCRG1, SEMA3A,
SEMA5A, SEPTIN11, SESN3, SET, SHROOM3, SLC2A1, SMC4, SNRPN, SOX2, SOX4, SOX9, SPARC, SPOCK1, SPTBN1, SRI, SSX2IP, STAT1, STK25, SYNE2, TBC1D7, TEAD1, TGFB2, THY1, TKFC, TLN2,
TMEM108, TMT1B, TOP2A, TOX, TOX3, TPH1, TPM1, TPM2, TPST2, TRAM2, TRIM24, TSC22D1, TTF2, TUBB, TUBB2B, UBE2H, VCL, VLDLR, YWHAQ, ZBTB20, ZEB1, ZFHX4, ZMAT3, ZNF286B, ZNF562

Down-regulated or lower (250):
MS4A14, COL1A1, SH3BGRL3, NRP1, PTPN12, PTGS2, UBE2A, CCL2, TFPI2, EVI2B, ADM, NUS1, CXCL6, CYP1B1, LPL, GNS, COL3A1, CAB39, GASK1B, MXD1, CEBPB, EIF1B, TLNRD1, GLRX, CXCL1,
DSE, CXCL5, CXCL3, IL1A, CD163, NAMPTP1, GPR82, OAZ1, LCP1, CD48, SRGN, MTHFD2, SLC25A40, RPS6KA3, G0S2, RAC2, FABP5, FDX1, ATP6V1H, SLAMF1, OTUD1, AKR1B1, GCLM, INSIG2, PLAU,
FCER1G, CSTB, ID2, NPTN, MTF1, PDE4B, BTN2A1, CCL7, GPRIN3, MERTK, CLEC5A, EPB41L3, RP2, CHIT1, SLC5A3, PTPRE, PLEK, TRAF1, IGFBP3, RAPH1, FLT1, RAP1B, RAP2A, SLC16A3, C5AR1,
ALOX5AP, OLR1, PDCD6IP, CTSL, CTSB, FN1, TNFAIP6, ADAM10, PLCG2, MEGF9, IL13RA1, GCH1, SDC2, PRKAR1A, SLA, CLEC7A, IL1B, RCAN1, HIF1A, CLEC4A, CHI3L1, AQP9, COXFA4L3, SERINC1, MMP7,
TIMP1, FGR, PAPSS1, SLC25A37, NSF, ERO1A, MAF, RNF144B, CCL4L2, EMP1, RAP1A, CYBB, STOM, TGFBR2, XIAP, GRIP2, CD14, BTG1, N4BP1, PTPN1, PCBP1, PIK3AP1, MCL1, SLC11A1, SAMSN1,
FTH1, INHBA, DUSP6, TLR2, VNN2, BHLHE41, PNRC1, S100A9, AFDN, SLC31A1, IRF2BP2, SLC7A11, CXCL8, CD55, SAT1, MRC1, MMP14, GPR65, SDCBP, LYN, WTAP, OSBPL8, GNG2, MOB3B, MMP9,
SERPINE1, LUM, LEPROT, FPR1, CHST2, SERPINB9, DMXL2, COL1A2, PGK1, SLC25A24, IFNGR1, HK2, HCK, RAP2C, CHST11, CCL4, CCL3, BCL6, IL7R, MS4A7, F11R, FTL, ANXA5, ATP6AP2, LAIR1,
ACSL4, MRPS6, TGM2, SLC38A2, PLAUR, SPP1, NFKBIA, PIM2, LSM6, MMP8, SLC2A3, WNT5A, IKZF1, FCGR2B, NAMPT, CREM, TFRC, MAN1A1, CH25H, SGPP1, SIRPA, CEMIP, ETS2, CEBPD, SLC16A10,
TGFBI, MT2A, TMEM87B, GK, CD164, IVNS1ABP, TM9SF2, ARPC1B, LPAR1, S100A8, TLR8, FAM107B, STK17B, CPM, MYL12A, TXN, PAG1, FSD1L, SOD2, ACTR2, BCL2A1, BEST1, PTPRC, GPR84, ATP13A3,
KYNU, ACSL1, SLC39A8, RHOQ, ANTXR2, TRPT1, PTX3, BCAT1, MS4A4A, LYZ, SERPINB1, MAP2K1, SH3KBP1, CD86, CCDC71L, ALCAM, RASSF5, CTSS, LILRB2, CYRIA, CA12, GOLM2, CXCL2, CD44, MAFB

Gene set: Plcg2 Divergent Microglial Trem2-Dependent GSE144120 1
Study: GSE144120
